Organism: Homo sapiens
Source: Enrichr library LINCS L1000 Chem Pert Consensus Sigs
Set type: genes differentially expressed after treatment with a drug or compound
Resource: https://maayanlab.cloud/sigcom-lincs/#/Download

Up-regulated or higher (247):
ABCC4, ACKR1, ACKR3, ADGRG2, AGL, AKIRIN1, ALDH1A2, ANO1, ANXA5, AP2S1, AQP1, ASH2L, ATF4, ATP6V0D1, B2M, BAALC, BAD, BARD1, BAZ2B, BTG3, CACNB2, CALHM2, CAMK1, CASP7, CASP8,
CAST, CBR3, CCK, CCKBR, CCND2, CCNE2, CD200, CD320, CD34, CD36, CD40, CD9, CD93, CEBPZ, CENPU, CHD1, CHI3L2, CHRDL1, CIAPIN1, CKAP4, CMTM6, CNOT3, COASY, COL2A1, CPSF6,
CRABP2, CREB1, CRIP2, CRK, CRYAB, CXADR, DCAF10, DCLK1, DDOST, DUSP5, DYNC1LI2, E2F8, EDRF1, EFNB2, EHBP1L1, EIF2S2, EIF4A1, EIF5A, EMCN, EMP3, EMX2, EOGT, EPS8, ESR1, FABP4,
FCGBP, FEN1, FGFR3, FHL1, FILIP1L, FLNA, FOSB, FZD5, GANAB, GDE1, GFOD1, GLIPR1, GPER1, GPX1, GPX3, GRB14, GREB1, GRK2, GSTP1, GUCY1A1, GUCY1B1, HADH, HAT1, HBEGF, HELLS,
HMGN1, HOPX, HP, HSPB8, ICAM2, ICAM4, IER2, IFI16, IFT57, IGF1, IL10RB, ING3, INTS8, ITGAE, ITM2C, JUNB, KIAA0753, KLF4, KLF6, KLK5, KRT13, LAMA4, LAMC1, LGALS1, LMNB1,
LMO4, LPAR6, LSM5, LTBP3, MACF1, MAPKAPK2, MAPKAPK3, MB, MCAM, MCM2, MCM3, MCM5, MCM6, MEF2C, MEST, MFAP2, MMRN1, MSLN, MSMB, MX1, NCALD, NDC80, NOTCH2, NOTCH2NLA, NPAS2,
NPIPB3, NPTX2, NR1H2, NR2F2, NRGN, NSDHL, NUP58, NUSAP1, NXF1, ODC1, OLFM1, OXR1, PALMD, PBX1, PDLIM5, PFKL, PGAM1, PIKFYVE, PKIA, PLA2G2A, PLEKHF2, PLPP3, PLVAP, PNN, PNOC,
PPL, PPM1D, PPP1R15A, PPP1R3C, PRKD2, PRKD3, PRMT1, PROM1, PRPF40A, PSAP, PSCA, PSMD14, PTP4A3, PTPRD, QPCT, RAB11FIP2, RAB5IF, RABEP2, RAPGEF2, RASA1, RBBP8, RCBTB2, REEP1, RHOB, RPIA,
RPN2, RRM2, S100P, SCRG1, SEMA6A, SERF2, SERPINA3, SFXN3, SH2B2, SH2B3, SLC27A3, SLC30A1, SLIT2, SMAD3, SOCS2, SREK1IP1, SUB1, SUMO3, TACC1, TACSTD2, TCFL5, TGFBI, TIGAR, TMEM100, TMPO,
TMSB15A, TOP1, TPBG, TPI1, TRA2A, TRAPPC3, TRIB2, TSEN2, TSPAN12, TYMS, U2AF1, UBE2G2, UBE2M, VAMP8, VWF, WASHC4, WIPI2, YBX3, YPEL5, ZHX2, ZSCAN31, ZZZ3

Down-regulated or lower (250):
GATM, FBN2, HOXB6, CXCL10, DLK1, COL4A5, CA12, DHRS2, PRKAR2B, DNAJB9, ZFP36L2, CEMIP, MPP1, MID1IP1, DDIT3, STC1, PAN2, STAR, TENT5A, OPN3, AP1M2, S100A9, DLD, SERPINA1, APOC1,
CALR, PLAT, AKR1B1, PLA2G4A, PDLIM1, CCL2, PRAME, MINK1, CST7, UCHL1, SELENOP, ADAMDEC1, TFPI2, PPP1R13B, ANK2, PRKCA, CNN2, SCD, TWIST1, ADM, HACD1, ACOT9, HSPA1A, RAB31, SLC67A1,
GK, NDRG1, GTF2IRD1, TMEM176A, MAGEA6, PCOLCE, TSPAN8, CXCL9, C3, HOXC10, CAPN3, HACD3, MYCN, PLAU, GNA11, LRRN3, SELPLG, SLC38A10, TP53I3, ANXA1, ROBO1, UQCR11, CANX, PMP22, ADRB2,
LEPR, CTSG, IGFBP5, TGFB2, HSPA6, CHI3L1, ACTA2, UMOD, OPTN, IL2RB, SLC31A2, PLEKHJ1, MYRF, DEPTOR, LOX, ALDH1A1, ADGRE5, LRRC8D, TCF7L1, KTN1, GLUL, TM4SF4, LRRC17, AKAP1, POLRMT,
SLC7A7, C1QB, SAMSN1, PSTPIP2, CYFIP2, PTRH2, RGS4, SFRP1, EDEM1, STC2, TNS3, PIM1, CD3D, FGF1, PHLDA1, CLDN8, ALOX5AP, VIPR1, CA2, PFKFB3, FSCN1, ABAT, CLIC5, DKK3, SLC39A14,
NEO1, MT1X, LY75, COL11A1, PLAUR, RHOBTB1, DIPK1A, GZMK, ERBB4, SPARC, KIF1A, CHRNA3, RBP1, SPP1, MAGEA3, MME, CEACAM1, ZNF512B, EPS8L2, GCH1, EFEMP1, DNAJC12, APOE, TARP, NTS,
GIMAP5, TFCP2L1, KRT81, GPX2, PDGFD, HSPA2, LIMCH1, G3BP1, AMIGO2, SCML1, F3, APBB2, UAP1, SGCB, CTSV, TGIF1, MARCKS, EPCAM, SCG2, DNAJC6, OARD1, SMS, IL15RA, GNAI1, RPL39L,
ALDH3A1, HLA-DQA1, MPPED2, MPC1, SEMA3C, GZMA, ASS1, TMEM176B, SLC25A13, OSBPL9, SNAI2, SORL1, SCGB2A2, CXCL12, HOXC6, APOD, TLR4, TOX, TAF10, FPR1, TM4SF1, SF3A2, CCR7, PRKCQ, LPAR1,
SLC19A2, TIMM22, KRT18, SLC25A14, CDKN1B, NSG1, CDC20, ITK, GPRC5A, TMEM164, CXCL5, PTP4A1, PLEK, CXCL13, PELI2, SMYD2, ATP7B, VAV3, GAL, PLA2G7, DKK1, SLCO2B1, ABCG1, ASPH, MT1H,
ZNF43, CST1, CHGB, RGS10, RPS27L, TREM1, LGR5, TIMM9, IDO1, UGDH, TIMM13, MGST3, SLC4A4, LAMP3, IL32, S100A8, TNFAIP3, FKBP1B, SLC7A1, CHD7, ADA2, PON3, MT2A, DHCR24, PEG3

Set: LIVF001-006
